Organism: Homo sapiens
Source: BioGRID ORCS
Library: GECKO v2 (CRISPRn, knockout, Cas9)
Format: Pool, positive selection
Genes scored: 21668
Analysis: MaGeCK
Hit criterion: Score.1 (p-Value) <= 0.05 AND Score.2 (Log2FC) >= 2.0
Study: Kratzel A (2021), PMID 34962926

Hits (926):
ANPEP, VMP1, PHGDH, LAMB3, TMEM41B, KRTAP20-3, PAGE2, ZNF428, MSRB1, RAB3GAP1, NRXN3, BBS12, ADGRF1, KRT1, FAM86B2, MFN1, ADAMTS18, ST7L, TCEAL1, NEDD4L, SLC38A7, KCNA3, WDR75, MBD5, ACAT1,
CDH6, INHBE, MIR4714, MUC17, MTURN, OR8D1, SCO2, ZDHHC15, FGF20, SMIM14, HSP90AA1, DAB2IP, MIR6129, DXO, GPR17, MRPL42, ZKSCAN7, LIG3, NOMO1, CNOT7, PPP1R1A, HES6, NonTargetingControlGuideForHuman_0824, AKNA, AMT,
BCL2L1, PROZ, CIBAR2, NonTargetingControlGuideForHuman_0291, SEZ6L2, LCE6A, SMTNL2, RBM12, OR4F17, APOBEC3H, KCTD8, NonTargetingControlGuideForHuman_0776, MSANTD2, SLX4IP, DOCK2, TIAL1, IGFL1, WRAP53, DEFB105A, NonTargetingControlGuideForHuman_0294, NCKAP1L, SPECC1, HTR1F, NOM1, CCDC198,
NHLRC1, HAUS3, PGM5, SLC48A1, CTIF, FCRL5, LCN2, C8orf44, SUPT20H, MIR214, LDHB, ARL17B, IGFN1, C1orf162, TIMELESS, ARL14, MIR518F, NUB1, GAR1, ST6GALNAC4, CRNKL1, RGS19, PROK2, MIR877, LPCAT1,
APBA1, NonTargetingControlGuideForHuman_0963, NonTargetingControlGuideForHuman_0837, NDUFB9, H2AC25, KRIT1, ZNF326, PXMP4, FOXI3, MAFK, CLEC4E, AKAP4, PAFAH1B3, OR5AN1, GZMK, ARHGAP12, MIR524, CYP3A7-CYP3A51P, ANO4, ELMOD3, TULP2, RANBP3, TFG, SRSF1, LMCD1,
NonTargetingControlGuideForHuman_0902, EBLN2, PLSCR2, RRAGD, ARHGEF6, CRABP2, CCNC, PGK1, TRABD, C1orf54, NonTargetingControlGuideForHuman_0387, PPP2R5A, LTBR, SCN3B, MSX2, CACNA2D3, CCDC167, OR2M4, NonTargetingControlGuideForHuman_0545, 285464, MBOAT7, GIMD1, DAOA, MARCHF7, ARHGEF5,
FZD7, ACVRL1, GRHL3, NUDT14, HAS1, PRSS33, LINC03106, SLC39A10, ZNF740, PABPC5, DRG2, RLBP1, MIR8081, ADAT1, PCP4, POLR1E, DACH2, NonTargetingControlGuideForHuman_0315, LRP1B, PIK3C2B, GZMA, ZCCHC17, HIGD1A, PRPSAP1, MIR299,
RBBP5, NRXN2, CHRNB2, MAP4K2, HLA-DQA2, CASTOR3P, SSX2IP, OR1L1, GCC2, VMA21, TIPARP, KRTAP13-4, C22orf23, MIR3143, HNF4G, GPR101, PLOD2, OR10H2, NKD2, ZNF674, HNF1B, TPPP2, MIR3169, AP4B1, PAPOLA,
FGF2, LRRC75B, ADAMTS8, LHX4, ARHGEF25, XPNPEP2, ABT1, MIR593, OR1L6, C5, TRPS1, MIR625, KRT8, RPH3A, C5orf34, CFAP53, NFU1, FMN2, POU4F3, YRDC, HSD17B8, MIR7852, EYA2, EFNA5, SENP7,
OR2T11, NonTargetingControlGuideForHuman_0322, MIR4789, CD34, AGTR2, SHFL, ING2, BACE2, MPST, DENND4A, EIF4EBP3, RBM10, OPN3, ARB2A, MIR4278, KCNE2, ZNF706, TEC, TBX5, ZNF521, SMARCA5, KCNG3, NTF3, ZMPSTE24, SCT,
MIR3919, NonTargetingControlGuideForHuman_0638, MIR10A, GLT6D1, SPMIP7, PNMA6A, DEFB118, ZC3H8, FBXO7, ZNF704, EPOP, CCL20, OS9, POTEG, SLF2, GP9, KL, TREH, SEPSECS, SOHLH2, UBE2Q2P16, RAC1, DCP1B, SLC2A7, MIR4306,
FCER1G, MIR365B, GRM3, JADE3, OTX2, NonTargetingControlGuideForHuman_0711, SDCBP, SLC30A3, IL36G, H2BC4, CALCA, ZFAND1, CFAP58, PLXNA2, STAMBPL1, OSGIN1, MIR3689D2, NAMPT, FMR1, MIR6515, CBX7, PPP1R12C, MIR6810, ANGPTL4, KIDINS220,
MYO9A, UBXN6, RENBP, CD209, PRG2, SPTBN5, CPNE5, TMPRSS9, FHL2, CFHR4, CD177, SYN1, RNF180, EIF4E1B, CBL, GRAP2, COL4A6, GRIN3B, RB1, CTTNBP2, ERICH3, NLGN3, CYP11B1, LNPEP, WDR89,
SYNC, NonTargetingControlGuideForHuman_0648, IFITM2, MRPL4, PDZD7, SEC14L4, PLA2G4A, MIR3131, PSAP, HMGN4, GGNBP2, CETN2, MARCHF5, KCNIP4, HDAC1, ECSIT, KBTBD3, FRMD3, CECR2, HERPUD1, PPP1R15B, OR8G1, GALNT16, MED23, CCM2L,
RNF182, POLK, SF1, PITX2, ACP3, PHKB, HMGXB3, CES5A, TCP10L, TPSD1, ESR2, PNLIPRP3, HS6ST2, APOL2, CSMD3, DMRTC1B, SPATA31H1, NonTargetingControlGuideForHuman_0344, H4C9, CCAR1, CACNB4, VPS18, APOL4, MGME1, CDH24,
WT1, TBC1D7, EFNA1, BSPRY, SLC4A4, DHX40, KRT25, EP300, BDH1, LYZL1, TMEM82, YDJC, RABEPK, MIR6831, MYL12B, ELFN2, BFSP1, KRTAP19-8, RPL31, ARHGAP44, MIR3137, OASL, NonTargetingControlGuideForHuman_0151, GLO1, C3orf18,
NOC3L, OR5H6, RFC3, FSCN3, EPCIP, GLUD1, RTP1, NCAM2, MIR3168, SLC18A2, DBT, STAC2, BTN3A2, SCNN1A, OXSM, MIR3713, ADH1B, CDC50A, MIR491, AQP4, RSRC1, C2orf78, GET4, ARHGAP15, DDX31,
PPP1R21, PCOTH, TMC2, CIMIP4, C6orf132, MIR17, CCDC102B, EDN3, NIPA2, ATP13A4, TMEM41A, COA8, CYP1B1, GLE1, SUSD5, DRAP1, STXBP1, FOXC2, MIR4422, MIR2276, ZNF829, NonTargetingControlGuideForHuman_0734, OIT3, PKDREJ, EPG5,
COPZ1, LARS1, DCHS1, ADCY8, ZAP70, PRAMEF20, H2AP, GPATCH8, GTF2IRD2B, MYH15, PDZD9, WFDC3, LRRC36, LSM12, CNKSR3, ST6GAL1, ABCA3, HNRNPA1L2, LYPD6B, LRRC26, CCDC184, FASTKD4, MIR4308, GALNS, H2BC1,
PLPPR5, HOXD10, SELPLG, SYPL2, WFDC2, IRF4, COG7, MIR4429, NDUFV1, PRR21, CCND2, FTO, MIR145, MAN2A2, CFAP44, DEFB135, TBC1D10A, HOXA7, SKIL, BPNT2, BORCS6, UTP15, LEPR, PAX8, MIR4793,
TGIF2LX, MIR1914, THSD1, NECAP2, APOL3, PLA2G4F, TOMM5, IZUMO1, SLC22A13, BHMT2, PRPF38A, IFT54, GKAP1, CLPSL1, CHMP1B, KIZ, MIR6838, KIAA0319L, TECPR2, ID3, SLC7A3, OR5T3, ZNF774, PTBP3, ECEL1,
UBE2D1, PPP1R27, NonTargetingControlGuideForHuman_0789, TMPRSS11F, ZNF354B, TSSK2, NonTargetingControlGuideForHuman_0005, SFTA3, FSTL4, KLHL42, MRFAP1, ANKRD27, NonTargetingControlGuideForHuman_0657, DEFB4A, IL17A, MIR5704, RNF128, MS4A5, CCDC82, ZNF143, NUDT11, TAP2, SUGCT, CLCA4, HMGCS2,
TXNL1, ST6GALNAC3, KBTBD7, GNA11, NonTargetingControlGuideForHuman_0570, TIMM17B, ARRB2, MIR4691, KLHL21, TMC3, TTLL2, RIOX1, MICU1, GABRA5, ZBTB40, NDUFB1, CAAP1, MIR4507, BSCL2, ITM2C, OTULINL, SMAD5, DESI1, FASN, MIR660,
UBE2Z, MIR4318, TNFSF10, CHMP2B, NonTargetingControlGuideForHuman_0424, HECTD3, RAB11FIP3, ZNF404, IL40, F5, MIR422A, IL11RA, ZFP36L1, MIR668, SUPV3L1, CLEC4M, ACSBG1, ARID3A, RFPL4B, SEZ6, SYTL1, GPR50, MTMR2, EIF3M, CCDC6,
MIR508, OGFOD3, IL17D, ST8SIA4, AHSG, POLRMT, MIR7844, BCL3, PTPN9, AP4M1, ZNF512B, MRFAP1L1, TRAPPC3, UBA6, GPRC6A, FKRP, MIR3614, MIR764, UPK1B, AJUBA, IL1RAPL2, SMARCC2, HLA-DOB, MAP2K3, PDE3A,
UBXN2B, APBB2, OTOS, PAPSS1, PDHA1, LIAT1, SCN7A, NCOA5, ATAD2B, OPRPN, RSPO2, HYAL1, POTEB2, CD99_X, MIR3945, SPACA3, MIR3117, PSCA, FSD1L, NETO1, TMEM74, MIR605, ERLN, RPL12, RFWD3,
OR6A2, MIPOL1, SLC25A42, TMEM123, FLACC1, GTF2I, CADPS, MICOS13, CKLF-CMTM1, PMPCA, NKX2-1, MIR6085, SOS1, LYPD2, FNDC11, ETNPPL, TMEM52, PCDHGB1, KMT2C, NonTargetingControlGuideForHuman_0689, CCDC47, IGF2BP3, TCL1A, OR10A3, TMEM132E-DT,
OPHN1, NonTargetingControlGuideForHuman_0391, NonTargetingControlGuideForHuman_0050, HBP1, MIR4663, SDCBP2, PRR23A, ZNF569, ACSM2B, TSPAN16, NonTargetingControlGuideForHuman_0101, MRAS, SAPCD1, CEACAM8, GPR132, SFTPB, TMEM178A, RAB28, TMEM245, COG3, USP12, CDC42BPA, PSTPIP1, MIR4449, GMPPB,
NonTargetingControlGuideForHuman_0017, MIR4642, COMMD3, SLC25A17, BTBD10, RASSF6, ATG2A, NonTargetingControlGuideForHuman_0011, SLC9A9, NonTargetingControlGuideForHuman_0220, EMX2, MIR1245A, SLC66A3, MIR517C, DIO1, TGM2, MTPN, GPRIN3, BPHL, MIR511, NonTargetingControlGuideForHuman_0001, MIR7106, KIF9, ANAPC4, RNF17,
GDPGP1, PPFIA2, CRISP1, ANKIB1, FAM194C, BACE1, JMJD1C, OR10AD1, MIR4260, MIR557, BOLA2, MIR5739, CISD2, GRP, KLK7, LRRTM4, MIR4732, CYB561A3, MLANA, EFR3B, NonTargetingControlGuideForHuman_0049, CBR3, PPOX, SETD2, GNAI1,
RLN3, SIGLECL1, RAB3IP, MIR4448, RBMY1F, BAGE, OR6S1, SGO1, MIR3972, ISM1, PLAU, SLC25A3, TRMT2A, ZFPL1, KRABD2, ELOVL7, NonTargetingControlGuideForHuman_0193, NOVA2, ZNF226, CLVS1, TKTL2, PARP2, CDS2, MIR370, HTR5A,
ATP5MC2, CDKN3, POLG2, CA10, ELP4, HDAC9, PRR23B, NonTargetingControlGuideForHuman_0399, OSBP2, ZNF664-FAM101A, NMUR1, MIR5588, TMEM220, SEPTIN4, PRAC1, MIR3692, TMT1B, NonTargetingControlGuideForHuman_0839, CCDC27, MIR512-1, ZFYVE27, PRORP, IDH2, TMEM265, S100A13,
MIR6734, ZNF582, MIIP, ZYG11A, LCNL1, ENPEP, PSMG2, SLC27A3, PHOX2A, MIR3161, MIR6800, C2CD2, SNX30, VPS25, RPS2, MIEN1, SLC27A2, SCD5, TSGA10, PPP3CA, MIR548P, AKAP1, CAMK2A, ZC3H10, MIR92B,
GGACT, MIR4688, ZNF732, ELOA3DP, PRODH2, PSMG4, ADAMTS9, KIAA1755, MIR6841, MIR1184-1, CHCHD7, MAGEA10, TSPYL5, CCL14, ALYREF, MIR3116-1, PLAAT2, B3GAT3, TLR10, CAV1, NCKAP1, ACP7, SASH3, LARP1, MIR5581,
TDRKH, TAF10, GTF2A1L, LAMC1, TNRC6C, MIR6857, IGDCC4, KIAA1217, C4orf36, CTSW, DDAH2, RIPPLY3, ZNF540, LIPT2, PPIP5K2, ARL5C, ZBED3, APOC1, M1AP, VTN, SLCO5A1, SYT17, KCNK10, CYFIP2, MIR1200,
RCAN2, SGK3, MIR3937, FREM2, RAB31, MIR548E, GABARAPL1, ZSCAN29, SERTM1, ZIM3, ANKRD40, GPR171, ITGAM, NLRP2, MIR554, PSMA1, AP2M1, GDAP1L1, LYZL6, RNF26, HMOX2, NR2F1, SPMIP1, CDH20, SYAP1,
ITPRIP, KYAT1, KLK15, EXO5, UQCRC1, WDR81, SEPTIN12, CARD11, BMP3, TAP1, HES5, XBP1, GCLC, USP17L7, SMCO1, SYT8, MMS19, GPR179, MIR3689A, BICD1, SEMA3D, MIR4329, IFT52, DSG2, HPS4,
PRSS46P

Screen: Increased resistance to virus in HuH-7, Virus: HCoV-229E (Human coronavirus 229E) 0.1 MOI
A genome-scale loss-of-function CRISPR screen was performed to identify host dependency factors (HDFs) essential for HCoV-229E coronavirus infection (alpha median method for calculating LFCs).
Cells: HuH-7 (Hepatoma Cell Line)
Setup: Virus Exposure, 14 Days, Virus: HCoV-229E (Human coronavirus 229E) 0.1 MOI
Phenotype: response to virus
